AGPAT1
Homo sapiens, CM4AI KOLF21J CRISPRi Gene Perturbation Atlas, Harmonizome

Up-regulated genes (307):
AADACL3, AARS2, ABCC11, ADAT3, ADGRE3, ADORA2B, AGFG1, AKAP5, ALAS2, ALOXE3, ANAPC15, ARHGAP15, ARHGAP32, ARHGEF15, ARMH2, ATG9B, ATP4B, B4GALNT1, BBIP1, BHLHA15, BHLHE40, BLOC1S5, BMX, BNIP2, BRDT,
BRINP1, C17orf107, C1QL3, C2CD4A, C6orf118, CACNG2, CCN5, CCT6B, CD164, CD59, CDC20B, CDC42EP4, CDK20, CELA2A, CERKL, CES4A, CFAP65, CFHR3, CFHR4, CHFR, CHSY1, CITED1, CLRN1, COX6A2, COX7A1,
COXFA4L2, CRB1, CRIP1, CTRB1, CXorf49B, CYP3A4, DDX43, DHX57, DIO1, DKK1, DKK2, DMRTC1, DNAH10, DNAJC5G, DPF3, DSC1, EDN2, EDN3, EOMES, EPPIN, ERV3-1-ZNF117, ERVFRD-1, ERVW-1, ESPL1, ETV3L,
EXOSC2, FAM209B, FAM76A, FETUB, FGF9, FLI1, FMC1, FNDC11, FOXP4, FRMD1, FRMPD1, FSTL3, GAPDHS, GDF9, GJA3, GLIPR1L2, GLT6D1, GMFG, GNRHR, GP1BB, GPR12, GPR179, GRAP2, GSDMD, GYPE,
H3-7, HBA2, HCRT, HIGD1C, HMGN2, HRK, HYPK, IL40, IMPG1, ITGBL1, ITPA, JAML, KCNA2, KCNA7, KCNK15, KCNS1, KDM1A, KHDC1L, KLF2, KLF4, KLF5, KLHL35, KY, LAMTOR1, LBHD1,
LCT, LGALS8, LHX2, LILRA4, LOC124903233, LONRF2, LORICRIN, LPAR5, LRRC31, LRRC43, LYST, MACROH2A2, MAEL, MAGEA2, MAMDC4, MAP1A, MAPK3, MED13L, MMAA, MMAB, MOK, MORN4, MSX2, MT1A, MTMR4,
MX1, MYL3, MYO7B, MYOM2, NCKIPSD, NDRG1, NELL1, NKAPD1, NMNAT2, NOXRED1, NPFFR1, NPIPA6, NPIPB12, NUGGC, NWD1, NXPE3, NXPH3, OGFR, OR14J1, OR2AG1, OR2L2, OR4D9, OR5H2, OR6C4, OSGIN1,
PATE2, PAX2, PCDHA11, PCDHA5, PCDHB13, PCDHB9, PCDHGA11, PCDHGA2, PCDHGB4, PDE1B, PDGFRB, PDZRN4, PELI2, PGBDF, PGC, PGLYRP1, PIGK, PIK3R6, PLA2G10, PLCL1, PLEKHB1, PLET1, POM121L2, POP4, POSTN,
POTEJ, PRDM16, PREP, PRR15, PRSS36, PRSS51, PRTN3, PTPN1, PTPN20, PTPN7, PXDC1, RAB30, RASD2, RASL10B, RD3, RELT, REXO4, RGMA, RHOH, RIPPLY2, RLN1, RORB, RPRD2, RRN3, RSAD2,
RTL4, RUFY4, SCLY, SCNN1D, SEC11A, SEMA3F, SEMA7A, SEPTIN3, SERPINA6, SERPINB6, SHBG, SIX3, SLC22A16, SLC22A25, SLC30A2, SLC39A9, SMIM22, SMIM47, SOSTDC1, SP6, SPACDR, SPATA31G1, SPATA46, SPDEF, SPEGNB,
SPINT2, SPINT4, SPMAP2L, SPMIP10, SSTR5, ST6GALNAC3, STAB1, STOML1, SVOP, SYT5, TAF12, TBC1D3L, TBX22, TCEA3, TCEAL7, TDRD6, TDRD9, TEKT2, TERB2, TEX101, TEX55, TGM1, THBD, TIPIN, TLE6,
TMEM121, TMEM132E, TMEM190, TMEM238L, TMEM258, TMEM86B, TMEM94, TNFSF10, TNFSF13, TNFSF9, TNPO3, TRAM1L1, TRHR, TRIP10, TSPAN8, TUBB8, UNC5A, WEE2, WFDC11, WT1, XPNPEP2, ZBTB7B, ZCCHC18, ZIC1, ZMYND10,
ZNF214, ZNF296, ZNF492, ZNF547, ZNF608, ZNF609, ZPBP
